Set: PD-166793
Species: Homo sapiens
Database: Enrichr library LINCS L1000 Chem Pert Consensus Sigs
Set type: genes differentially expressed after treatment with a drug or compound
Resource: https://maayanlab.cloud/sigcom-lincs/#/Download

Up-regulated or higher (247):
ABAT, ABCA8, ACAA1, ACSL5, ACTN4, ADAM19, ADAM8, ADCY1, ADO, AFG2B, AGRN, AKAP7, ALDOB, AMOTL2, ANPEP, AQP3, ARMCX6, ATP8B1, AZU1, BCAM, BCL3, BEX1, BST2, CARD10, CASP10,
CASP2, CASP7, CCL4, CCL5, CCNB2, CCNE1, CCNF, CD96, CDC20, CDH1, CDKN1C, CDKN2C, CHN2, CHSY1, CKM, CLEC11A, CLIC1, CLIC5, COL21A1, COL6A2, CRABP2, CTR9, CTSW, CX3CR1, CXCL1,
CXCL12, CXCL14, CXCL8, CYP26B1, CYP27B1, DDX3Y, DHRS11, DLC1, DLK1, DNAJC12, DNASE1L3, DPEP1, DPP4, DUSP5, EEF1A2, EGR1, EIF1AY, ELF4, ENO3, EPB41L1, EXT1, FABP1, FHOD1, FLNA, FNDC3B,
FRZB, FZD2, G0S2, GALC, GALNT6, GBP1, GCH1, GDPD5, GLDC, GNLY, GRAMD1B, GRWD1, GSTM3, GUSB, GZMB, HBD, HERC6, HES1, HLTF, HMG20B, HNRNPM, HOXC10, HOXC6, HS2ST1, HSD11B2,
IER3, IFI35, IFI44, IFI44L, IFI6, IFIT1, IGFBP5, IL6, IRF7, ISG15, ISYNA1, ITPRID2, JPT1, JUP, KAZN, KBTBD11, KDM5D, KIF20A, KLHDC8A, KPNA2, KRT19, LAMB1, LGALS3BP, LIF, LMNB1,
LPL, LPP, LRP4, LTBP3, LTBP4, LY6E, LY75, LYPD1, MAGEA3, MAGEA6, MAMLD1, MAN2B1, MAST2, MAT2A, MBOAT7, MEP1A, MT1E, MT1F, MT1G, MT1H, MT1HL1, MT2A, MX1, MX2, MXRA5,
MYBL1, MYL1, MYOT, NECTIN3, NEDD9, NES, NID1, NKG7, NPTX1, NPY1R, NR2F2, OBSL1, OLFM1, OLFML2A, OLFML3, P3H2, PAXIP1, PBLD, PBX1, PCNA, PCOLCE, PCSK1, PDE4A, PDGFD, PDGFRA,
PDLIM2, PEG10, PHLDA1, PIGB, PLAAT4, PLCB1, POLE2, POLR2I, POSTN, PRC1, PRKCA, PSMD2, PTCH1, PTGS2, PTPRN2, PTX3, PXMP2, PYCARD, RAI2, RBM34, REG1A, RELN, RHOBTB3, RPS4Y1, RRAS2,
RTN1, RTN2, SCAND1, SDC4, SELENBP1, SEPHS1, SERPINA5, SERPING1, SEZ6L2, SLC20A1, SLC25A13, SLC2A3, SORBS3, STAR, STX1A, SUPV3L1, TBX2, TFF3, TGFBR3, TIMM17B, TM4SF1, TMEM164, TMEM255A, TNC, TNFAIP6,
TNNC1, TNNI1, TNNT1, TRIM14, TSPAN12, TTN, TUBGCP3, TYMS, UBE2S, UBE3C, UBR7, UMOD, USP13, USP9Y, XCL1, XPNPEP2, ZNF239, ZNF580, ZNF586, ZNF83, ZYX, ZZEF1

Down-regulated or lower (248):
ABLIM1, ACAT2, ACSL3, ADCY2, AEBP1, AHNAK2, AK4, AKR1B10, AKR1C1, AKR1C2, ALCAM, ALDH1A1, ALDH2, ALOX15B, ANO1, ANXA1, ANXA3, AP1AR, AP1S2, AP3S1, ARG1, ASPN, ATP6V1C1, ATP6V1D, ATP6V1G1,
AUTS2, BAG2, BBX, BIK, BLNK, CBR3, CCNO, CD36, CD52, CD59, CDH13, CDS1, CHEK1, CHP1, CLCA2, CLEC2B, CLEC7A, CLGN, COL10A1, COMP, COXFA4L2, CPA3, CREBL2, CSRP1, CSTB,
CTSB, CTSK, CTSO, CTSS, CXCL9, CYB5A, CYB5R1, CYP51A1, DAD1, DAPK1, DAZAP2, DDIT4, DEPP1, DEPTOR, DHCR24, DHCR7, DPT, EFHC2, EFNB2, EGLN3, EHF, ELOVL5, EPAS1, EPHA4, ETNPPL,
EVI2A, F13A1, F5, FADS2, FAM107A, FAP, FBN1, FCMR, FDPS, FIS1, FKBP5, FPR3, FTH1, FUCA1, GHITM, GM2A, GNAI1, GOLT1B, GOT1, GPNMB, GPX1, GPX2, GSTP1, GUCY1A1, GUCY1B1,
HEXB, HLA-DQA1, HMGCS1, HMOX1, HSPA6, HTR2B, ICA1, IDI1, IFRD2, IKZF1, IL6ST, IRS2, ITGA6, ITGBL1, ITPR1, KCNMA1, KLF9, KLHL24, KRAS, KRT14, KRT5, KRT6A, KRT6B, KYNU, LCN2,
LMO3, LOX, LRRC15, LTBP2, LTF, LY96, LYPLA1, MAP1LC3B, MAP7, MBP, MCTP1, MFAP5, MGST3, MICAL2, MLPH, MMP10, MOXD1, MRPS16, MS4A1, MSMO1, MYO1B, NBL1, NNMT, NPC2, NPL,
NPR3, NR1D2, NUPR1, OSMR, OXA1L, P4HA1, PAN2, PAWR, PEA15, PEBP1, PGD, PIK3IP1, PIP, PIR, PLEK2, PLPP3, PNRC1, PSAT1, PSCA, PTGIS, RAB38, RAD23B, RDH11, RDX, RGCC,
RGS2, RGS20, RNASE1, RNASE6, RNASET2, RRAGD, RRAS, S100A2, S100A9, SAP30, SAT1, SC5D, SCAMP1, SCD, SDCBP, SERF2, SERINC5, SERPINB5, SERPINF1, SFN, SFRP4, SH3BGRL, SH3TC1, SLC31A1, SLC31A2,
SLC38A1, SLC38A2, SLC39A8, SLC7A11, SMAD1, SMAD5, SMCO4, SOD2, SORL1, SPARCL1, SPRR1A, SPRR1B, SPRR3, SQLE, SQSTM1, STEAP1, STOM, STX7, SULF1, SYNE1, TAGLN2, TCEAL9, TCF4, TCL1A, TGFBR2,
THBS2, TKT, TMBIM1, TMEM106B, TMEM204, TNFAIP8, TP63, TRIB1, TRIB3, TRIM29, TUBB6, TXNIP, UCHL1, UQCRH, VAT1, VWF, WASHC4, YIPF6, YPEL5, ZBTB18, ZBTB38, ZNF165, ZSCAN31
